Organism: Homo sapiens
Source: Enrichr library Disease Perturbations from GEO
Set type: genes differentially expressed in disease samples or models against controls
Resource: http://www.ncbi.nlm.nih.gov/geo/

Up-regulated or higher (348):
ACADVL, ACOT9, ACTA2, ACTB, ACTC1, ACTG1, ACTR10, AIFM1, AKR1B1, ALDH1A1, ALDH1A3, AMIGO2, AMZ2, ANAPC11, ANAPC13, ANKMY2, ANKRD46, ANKS1A, ANXA1, ANXA2, ANXA3, ANXA5, AP1S2, APEX1, APOO,
ARF4, ARHGEF6, ARL4C, ARMCX1, ARMCX2, ARMCX3, ARPC1A, ARPC2, ATP5F1B, ATP5F1C, ATP5MC3, ATP5MJ, ATP5PB, ATP5PF, ATP6AP2, ATXN10, B2M, BAMBI, BCAP31, BEX1, BEX2, BEX3, BEX4, BMP4, BST2,
BUB1B, CALM2, CAPN2, CCNB1, CCNG1, CCT4, CCT7, CCT8, CD63, CD81, CDH3, CDIPT, CDK1, CETN2, CETN3, CHCHD2, CKS1B, CKS2, CLIC1, COL2A1, COL4A5, COL4A6, COL5A2, COPS5, COTL1,
COX4I1, COX7A2L, CPE, CRABP2, CRYZ, CSRP2, CTPS2, CTSB, CTSV, DAD1, DDHD2, DDX1, DDX3X, DNAJA1, DRG1, DSP, DSTN, DTX4, DYNC1I2, DYNLL1, DYNLT1, EFEMP1, EIF1, EIF1AX, EIF2S3,
EIF3CL, EIF3D, EIF3I, EIF4A2, EIF4G2, EIF4H, ENC1, ENPP2, EOLA2, ERH, ERRFI1, ETFA, FGF13, FHL1, FN1, FOCAD, FREM2, FSTL1, FTH1, FTL, FUNDC1, FZD5, GABARAPL2, GABARAPL3, GADD45A,
GDI2, GLA, GLO1, GLYR1, GNAS, GNG5, GPC3, GPM6B, GPRASP2, GPX4, GSTO1, HADHB, HAPLN1, HEBP1, HEY1, HIGD1A, HINT1, HMGB3, HMGN1, HMGN2, HMGN3, HPRT1, HS6ST2, HSBP1, HSD17B10,
HSP90AB1, HSPA1A, HSPA1B, HSPA5, HSPA8, HTATSF1, IAH1, IARS2, IGDCC3, IGF2, ILF2, ITGAV, IVNS1ABP, JADE3, KLHL15, KRT18, KRT19, KRT8, LAMC1, LAMTOR5, LAP3, LGI1, LINC02381, LOC100505937, LOC389831,
LRP11, LTBP1, MACIR, MACROH2A1, MAGED1, MAGED2, MAGT1, MANF, MCTS1, MDH1, MEIS2, MELK, MEST, MID1, MLLT11, MMADHC, MMD, MMGT1, MORC4, MORF4, MORF4L1, MORF4L2, MRFAP1, MRPS6, MTMR1,
MYL12B, MYL6, NAP1L3, NBPF10, NCOA4, NDUFA1, NDUFB11, NDUFS5, NHERF1, NIPSNAP2, NME1, NOMO2, NUCLEOLIN, OAT, OAZ1, ODC1, OSTC, PABIR2, PALLD, PARK7, PBK, PDGFC, PDHA1, PFKM, PFN2,
PGK1, PGRMC1, PHF6, PHGDH, PIGY, PJA1, PKDCC, PLK2, PLP1, PLS3, PPIB, PRC1, PRDX1, PRDX4, PRDX6, PRPS1, PSMA1, PSMA6, PSMB1, PSMB5, PSMC1, PSMD10, PSMD14, PSMD2, PTTG1IP,
PUDP, RAB1A, RAB6C, RAC1, RACK1, RAI14, RAN, RAP2C, RBBP7, RBM10, RCN2, RPA1, RPL19, RPL3, RPL30, RPL35, RPL36, RPL36A, RPL39, RPL6, RPL7L1, RPL8, RPL9, RPS16, RPS27L,
RPS4X, RPS6KA3, S100A10, SAT1, SDCBP, SDHA, SEC13, SEC31B, SELENOK, SELENOW, SFN, SFRP2, SIX3-AS1, SLC25A14, SLC25A3, SLC25A5, SLC2A3, SLC39A10, SLC9A6, SMARCA1, SMS, SOD1, SPARC, SRSF9, SSR4,
ST13, STAG2, STARD3NL, STK26, SUCLG1, SYAP1, TBCA, TCEAL3, TCEAL4, TCEAL7, TCEAL8, TCEAL9, TGFBI, THAP12, THAP9-AS1, THOC3, TIMMDC1, TMEM47, TMSB10, TMSB4X, TPM1, TRIAP1, TSPAN6, TUBB4B, TXNIP,
TYMS, TYW3, UBA1, UBC, UBE2A, UPF3B, UQCRC1, UQCRC2, UQCRFS1, USP11, VAMP7, VBP1, VDAC2, VIM, VRK1, XRCC6, YAP1, YWHAE, YWHAQ, YWHAZ, ZBTB33, ZIC3, ZNG1A

Down-regulated or lower (252):
DPF2 RPS5 MYH10 H4C3 NOP58 MAP2 FZD7 LOC100506948 IPO5 FBL RPS7 ANKRD17 UBA52 RPS20 PCDHB2 RPL10A SOX11 DDX3Y C12orf57 TPT1 APELA MAPK6 SRSF7 RPL17 SRSF6
PABPC1 PGAM1 SNHG6 PRTG SALL2 TDP2 PTMA ADH5 EIF3F HNRNPA0 NANOG EIF3E PAMR1 SYNGR3 RPLP1 L1TD1 RPS8 RPL13 PAICS RPS13 TET1 MT-ND2 FEZ1 NLRP2 TOP2B
DCAF6 DLK1 RPS25 BASP1 SULF1 RPL22 RPS9 SNRPD2 RPS2 PRR11 KHDRBS1 SUPT16H CIRBP RPL23 NSMCE1 KIF5C SRP14 IGF2BP3 RPS23 HDGF POSTN RPL28 MALAT1 RPL14 JARID2
TCEAL2 GJA1 DDX25 SNRPD3 MATR3 USO1 EGFL6 CRIPTO3 SOX2 LUC7L3 MT-CO1 CDK2AP1 SEC11A DPYSL2 TMEM97 DEK GCSHP5 MT-ND6 SUMO2 ZIC2 SS18L2 SCAF8 CUTA RPL36AL CRMP1
CTBP2 SNURF RPS27 H1-0 TPBG LDHA HNRNPH1 ALDOA EEF1B2 PRIM1 AGPAT5 NOL11 MT-ND3 RCC2 HMGCR HSP90AA1 PDLIM1 RTRAF RPS17 TUBA1C CDH2 EEF1D TOB1 RPL34 RPL13A
PTPRZ1 NOP53 CCT6A DUT TMEM258 RPL41 TRIM24 IGDCC4 EEF1A1P9 SINHCAF RPS29 LIN28B ROBO1 IARS1 FAT1 TUBA1A SALL4 SEPHS1 ZNF521 C2CD5 MT-ATP6 ALDH7A1 CD24 SLC7A3 TCEA1
RPS4Y1 H4C11 BPTF RPS18 EIF3L TUBB2B MIAT SLC25A6 TOP1 LBR YWHAB HNRNPA1P10 RPLP0 SERBP1 SNHG1 TMSB15A UQCRH UGP2 CYP26A1 RPS26 HACD3 ZNF146 H3P6 TOX3 RPL12
EPB41L4A-AS1 CEBPZ MAP1B GNL3 MT-CO2 LDHB FDFT1 NASP SFRP1 RAB13 VPS51 NELL2 DDX17 AASS NARS1 DHCR24 COL6A3 SNRNP25 SYNCRIP NUCKS1 IGFBP3 CCAR1 EEF2 DROSHA ACVR2B
LIN28A DNMT3B RPL32 ESRG RBM25 YTHDF2 RPL29 YBX1 PRPF40A RPS11 COL11A1 SNRPG CSDE1 MAPK1IP1L CHN1 PABPC3 AFG3L2 IRF2BPL H19 RPL21 LOC100134445 PTBP2 SHISA2 CXADR FNBP1L
SEMA4C RPL37 ATP1B3 ALDH9A1 ADM EIF5A RPL23A PODXL RPS6 YWHAG EIF4B SNHG16 COL3A1 RPL4 DDX21 TERF1 UHRF2 PFKFB3 POU5F1P3 ATP5PO DPYSL3 HMGB1 SET NR6A1 MT-ND4
RPLP0P6 COL1A2

Gene set: myotonic dystrophy type 1 DOID-11722 human GSE7178 sample 1052
Study: GSE7178
